CRCGN014_HEPG2_3H:A10
Homo sapiens, Harmonizome dataset Carcinogenome Chemical Perturbation Carcinogenicity Signatures

m-phenylenediamine.2hcl 40.0 um perturbation at 3 h in HEPG2 (Carcinogenome)

Set type: small molecule perturbation
Association: gene-small molecule perturbation associations by differential expression of gene following small molecule perturbation
Measurement: gene expression by L1000 assay

Increased expression (24):
GSTZ1, PPARG, SHB, ABCC5, PLSCR1, IKBKE, E2F2, NUDT9, RRS1, IKZF1, TIAM1, EIF2D, ETS1, ANO1, NUP133, BMP4, PMM2, TLK2, PRR15L, GALR3, MEST, SFTPB, CTSL, CPQ

Decreased expression (26):
- CNDP2 (carnosine dipeptidase 2)
- ZNF586 (zinc finger protein 586)
- LDHD (lactate dehydrogenase D)
- TSEN2 (tRNA splicing endonuclease subunit 2)
- CHMP4B (charged multivesicular body protein 4B)
- GOLT1B (golgi transport 1B)
- IARS2 (isoleucyl-tRNA synthetase 2, mitochondrial)
- CASP7 (caspase 7)
- TLE1 (TLE family member 1, transcriptional corepressor)
- YTHDF1 (YTH N6-methyladenosine RNA binding protein F1)
- TXNDC9 (thioredoxin domain containing 9)
- IDH1 (isocitrate dehydrogenase (NADP(+)) 1)
- RHEB (Ras homolog, mTORC1 binding)
- SNX11 (sorting nexin 11)
- LBHD1 (LBH domain containing 1)
- PAAF1 (proteasomal ATPase associated factor 1)
- WDR7 (WD repeat domain 7)
- CAB39 (calcium binding protein 39)
- COG7 (component of oligomeric golgi complex 7)
- GDPD5 (glycerophosphodiester phosphodiesterase domain containing 5)
- DMAP1 (DNA methyltransferase 1 associated protein 1)
- NVL (nuclear VCP like)
- ASAH1 (N-acylsphingosine amidohydrolase 1)
- HSPA12A (heat shock protein family A (Hsp70) member 12A)
- SCAND1 (SCAN domain containing 1)
- DDIT4 (DNA damage inducible transcript 4)
